Organism: Homo sapiens
Source: Harmonizome dataset NIBR DRUG-seq U2OS MoA Box Gene Expression Profiles
Set type: drug perturbation
Association: gene-drug perturbation associations by differential expression of gene following drug perturbation
Measurement: gene expression by RNA-seq

Increased expression (8):
- RHOG (ras homolog family member G)
- RAB8A (RAB8A, member RAS oncogene family)
- PRKG1 (protein kinase cGMP-dependent 1)
- RPS10-NUDT3 (RPS10-NUDT3 readthrough)
- CST3 (cystatin C)
- CRTAP (cartilage associated protein)
- POLR2L (RNA polymerase II, I and III subunit L)
- UBE2C (ubiquitin conjugating enzyme E2 C)

Decreased expression (12):
AMPD2, KDM4A, NAA40, RPL11, TZMP1, HECTD3, EIF3C, EEF1A1, ANKHD1-EIF4EBP3, GDF11, NAA60, EXOC4

Gene set: KE-89-TF43_1uM
Dose=1uM, 6-((3S,4S)-4-Methyl-1-(pyrimidin-2-ylmethyl)pyrrolidin-3-yl)-1-(tetrahydro-2H-pyran-4-yl)-1,5-dihydro-4H-pyrazolo(3,4-d)pyrimidin-4-one, PDE9A gene inhibitor targeting PDE9A (Novartis, 135564558)
Link: https://pubchem.ncbi.nlm.nih.gov/compound/135564558
